BRD-K78889331
Homo sapiens, Harmonizome dataset LINCS L1000 CMAP Chemical Perturbation Consensus Signatures

Set type: small molecule perturbation
Association: gene-small molecule associations by differential expression of gene following small molecule perturbation
Measurement: gene expression by L1000 assay

Increased expression (186):
ECSIT, GSTZ1, ZNF148, PIN1, FANCL, YARS2, SUGP2, SMARCE1, TM7SF3, RBM41, KRAS, QTRT1, CCND1, ZNF692, MRPL4, NUCKS1, TOP2A, KLK3, GPSM2, ZNF146, LMNB1, PIGB, DALRD3, MED1, NLRP3,
PATZ1, KCNN2, RBFOX2, SATB1, TLE5, AGRN, PBRM1, SHFL, CDH6, NSUN5P1, CACNA1D, NBN, HES1, DYNC1LI2, C2CD5, XAF1, CPPED1, TRIM29, IFNAR2, ASTN2, ABCB7, SARS2, CST1, MATK, COL4A1,
BAHCC1, SPOCK1, AKT3, PEX14, ESF1, SLC25A6, RRM1, AMACR, TSPAN4, EPHB4, ATP11B, LEPROT, NR1D2, NUMA1, TCF20, GSPT2, ZNF85, WT1, SINHCAF, SLCO1B3, ERBB2, MSL1, ARMC7, KRI1, LRRC8D,
MMP24, LRRC14, SCO2, ENTREP2, TUBGCP3, GTSE1, USP22, PLEKHA5, ENO2, KLK2, POMGNT1, SHARPIN, CDKN1B, HMGXB4, APEX1, NF1, CST2, TNPO2, ADGRL2, TENM4, CREB3L1, IL15, RABGAP1, CEP350, NAP1L3,
EIF3D, PPP2R2B, PPFIBP2, USP3, CSDC2, DEFA5, NSUN5, DZANK1, TASOR, USP25, CEP43, SIGLEC15, RGS5, PPAN, TLK2, TRPV6, LIMK2, WNT2B, BPTF, SLC3A1, BCAT2, INTS3, AKAP10, RPP38, RPH3A,
DIPK1A, TTLL5, CENPE, PPFIBP1, MYLK, SORL1, SUCLG2, TMEM115, IL12B, MTA1, SLC25A13, DYNC2I1, DDX17, AP2M1, ELP6, CAMKK2, SULF1, RABGGTA, EIF3G, ZKSCAN7, SHLD2, GNPAT, PRUNE2, LHX1, SNHG14,
CUL5, KAT2A, CYP3A5, TRPC1, ZBTB22, TNRC6B, MAGEF1, HNRNPUL1, TRIOBP, ERBB4, AOAH, PPP2R5E, KIAA1614, SEC31B, FABP2, DAG1, REXO4, LAT2, CHST1, BASP1, IPO9, HNRNPR, ANKRD6, CNTRL, DTX2,
SPATA7, SREK1IP1, TMEM35A, ITGAX, DFFB, ZBTB38, TLE1, ZNF202, MED13, CHD8, KDM8

Decreased expression (158):
SERTAD3, WIF1, UBFD1, LAGE3, MSX1, GLRX2, F3, TIMM23, SERPINA3, SH3BGR, CACYBP, AOC2, CRELD2, ADIPOR1, CIDEA, XBP1, LGMN, TFG, MANF, CKS2, PARD6B, ABHD5, PSAT1, RAB5IF, CALU,
PNP, APOH, CHMP2A, SDF2L1, STX18, GORASP2, MICB, SSR4, GAD1, PDIA4, CST6, SLC25A20, CA8, SLC35B1, FBLN5, OSER1, SLN, ELP3, F13A1, DDIT4, PPID, TPD52L2, HERPUD1, ME1, KDSR,
MT1F, HSPA5, COQ10B, PFDN2, GPM6B, GABRP, DNAJB9, MYOZ1, CEMIP2, CRABP2, MPC1, HAT1, GLB1, AFF4, HSPA6, EIF1B, SPCS3, KCNA2, MAP1LC3B, MRPL18, CYTL1, RCAN1, BUD23, USP39, CYB5R1,
TMEM70, SNX3, FCGRT, IL6ST, TMEM208, CETN2, CCT5, ARPC5L, UQCRQ, EPCAM, CDK7, LSM1, ERO1B, PRDM13, TSPAN13, GAGE1, UAP1, RPL3L, TPSAB1, DNAJC10, ABHD3, YKT6, MREG, PTP4A1, RNF141,
STC2, MCUR1, RER1, VEGFD, COX17, GTF3C3, PSMC4, MFAP4, NIT2, IER5, MCOLN3, IL16, TFPI, CITED1, PXMP2, IDI2-AS1, TGM3, FCMR, PDIA6, PPAT, DLX5, ULBP1, SEC13, MIS12, ATP6V0B,
MPC2, ITM2A, ZKSCAN8, TENT5A, HOXA5, RPS6KA2, TPBG, ATP6AP1, IGFBP2, LGALSL, CHCHD2, PRAME, COQ8A, DERL2, ALB, AQP1, PPIH, OSBPL1A, ATP6V1F, ZNHIT1, HLA-DMA, RGS2, CDKL2, PLA2G10, TMEM243,
RANBP9, CDCA4, ZNF778, HAL, TMX2, ELL2, SCNN1B, SKIL
